Organism: Mus musculus
Source: Enrichr library RNAseq Automatic GEO Signatures Mouse
Set type: genes differentially expressed between conditions of a GEO RNA-seq study

Up-regulated or higher (250):
9030619P08Rik Abcc2 Abcc3 Abcd2 Abhd2 Acacb Acnat1 Acnat2 Acot4 Adcy1 Adgrl2 Akr1c19 Akt1 Alas2 Albfm1 Aldh1a7 Aldh4a1 Alg2 Amd2 Anapc5 Anxa6 Aox1 Ap2m1-ps Ap5b1 Apcs
Apol10a Por Arhgap21 Arhgef1 Arhgef16 Arid3a Arid5b Arpc4 Arrdc4 Atp2b2 Bad BC021891 BC025446 Bche Bltp3b Bnip3 Btd Bud23 C1qb C3 Cables1 Camk1d Camkk2 Cbr1 Ccdc157
Cdc42bpg Cers6 Chchd6 Creb5 Crls1 Ctsc Ctsd Cux2 Cxcl12 Cyp2c23 Cyp2c38 Cyp2c39 Cyp2c54 Cyp2c68 Cyp51 Cyp7a1 Dapk1 Dgat2 Dock8 Dusp6 Endog Esr1 Fam25a Farp1 Fbn1
Fdft1 Fdps Fgl1 Fkbp5 Fkbp8 Fmo1 Fmo2 Fmo4 Fyb1 Gas6 Gbp2 Gbp7 Gdap2 Glb1 Glud1 Gm12247 Gm12895 Gm12896 Gm15542 Gm15725 GM17571 Gm21811 Gm4332 Gm6863 Gm7666
Gm9843 Grn Gstm2 Gstm3 Gstm6 Gstt3 Gzf1 H2-T11-ps Hacl1 Hmgcs1 Homer2 Hs6st1 Htatip2 Idh2 Idi1 Igfals Ighm Itga6 Kif21a Klb Kpna2 Ldhd Lpgat1 Lratd2 Lrp2bp
Maob Mat1a Mbl2 Mgst3 Mmp14 Mt1 Mt2 Mtmr12 Mtss1 Mul1 Mvd Mvp Myo5b Neb Nfe2l1 Nipal1 Nr1h4 Nrep Nt5e Oat Onecut1 Paqr9 Pde4b Pdlim5 Pebp1
Pex6 Pgam1-ps2 Pgap1 Pltp Plxnd1 Pnpla3 Ppm1l Ppp1r9b Prlr Prok1 Psmb10 Psmb8 Qdpr Rab11fip4 Ralbp1 Rdh16 Rfx5 Rnd2 RP23-325D10.3 RP23-402O17.1 Rpl10a-ps1 Rpl15-ps2 Rpl15-ps6 Rpl28-ps1 Rps13-ps2
Rps23-ps1 Rps3 Rps7 Sall1 Sbk1 Sbno2 Scamp1 Sdc1 Sema4a Serhl Serpinb8 Shmt1 Sidt2 Sigirr Ski Slc10a2 Slc16a12 Slc16a5 Slc16a7 Slc29a1 Slc39a14 Slc6a9 Slco2a1 Smoc1 Socs2
Spryd3 Sqle Srgap2 St3gal4 St3gal5 St6gal1 Stard4 Stim1 Susd1 Taok3 Tap2 Tapbp Tax1bp3 Tcf24 Tet2 Tfcp2l1 Tgm1 Thsd1 Tm6sf2 Trim24 Trim25 Trim28 Trim80 Tst Uba7
Ubc Ube2q1 Ube2z Ubqln4 Ufsp1 Ugcg Ugt1a5 Ugt1a8 Unc93b1 Utp14b Vldlr Vps37b Wdr1 Wwc1 Xkrx Xpot Yrdc Zbp1 Zfp101 Zfp219 Zfp292 Zfp658 Zfp707 Zscan2 Zwint

Down-regulated or lower (250):
2300009A05Rik, 5730480H06Rik, 9930111J21Rik2, Aadat, Abcb4, AC182748.3, Acmsd, Acox2, Acsl4, Acsm3, Acyp1, Adgrv1, Adh4, Akirin1, Alox12, Amacr, Angptl4, Apaf1, Apoa4, Apobec1, Apoc2, Apom, Arhgap42, Arhgap5, Arl1,
Armh4, Asb13, Atp8b4, Atxn1, Axdnd1, B3galt2, Bach2, Bbx, Bcl6, Bcl7a, Bicd1, Brd9, C8a, C9, Camk2b, Casp9, Cbfb, Cd2ap, Cd300a, Cdc14b, Cdh1, Cecr2, Ces3b, Ces4a, Cfhr2,
Cgref1, Chek2, Chrna1, Churc1, Cldn1, Clpx, Cmss1, Cpox, Crx, Ctdspl2, Cyp26b1, Cyp2c67, Cyp2u1, Cyp4v3, Cyp7b1, Elovl3, Enah, Enpp3, Epb42, Ephx2, Erp44, Etfbkmt, Exd1, F11, Fam107b,
Fam171b, Fam222a, Fam47e, Fbxo8, Fermt2, Fmnl2, Fmo5, Foxp1, Fst, FUT10, G2e3, G3bp2, Gadd45g, Gapdhrt, Gcnt4, Gje1, Glipr1, Glo1-ps, Cycs, GM10160, Gm10709, Gm11400, Gm15280, Gm16363, Gm2011,
Gm20121, GM21750, Gm2539, Gm37515, Gm4631, Gm57858, Gm7353, Gna14, Golm2, Grem2, Gse1, Gstp1, H2-T23, H3c14, Hcfc1r1, Hoxc9, Hsd3b3, Hunk, Hykk, Ids, Ift80, Igf2bp3, Igfbp2, Il21r, Insig2,
Ints8, Irf2, Iws1, Klhdc2, Lactb2, Lama3, Lgr5, Lpcat3, Lrrn3, Map3k13, Mast3, Mga, Midn, Mier1, Mrgpre, Mrpl48, Mrtfb, mt-Nd1, mt-Nd3, Mtap, Mup-ps19, Mup10, Mup14, Mup19, Mup20,
N4bp2, Nab2, NAT6, Nat8f5, Ncapd2, Nckap5, Ndufab1, Necab1, Neto2, Neu3, Ntm, Obp2a, Oxr1, Pam16, Pdgfrl, Pgm2l1, Phf13, Phip, Phlda1, Pigb, Pld1, Plin2, Pnkd, Polb, Rbp4,
Pou2f1, Ppargc1a, Ppargc1b, Ppm1k, Rad23b, Rassf3, Rbpms, Rc3h2, Rec114, Rnase4, Rnf152, Rnf169, RP23-64O4.3, RP24-364D22.5, Rpl21, Rps13, Rps2-ps10, Rsf1, Saa4, Sdr39u1, Sec24a, Serpina7, Sesn3, Sf3b6, Sik2,
Skint4, Slc12a6, Slc16a10, Slc17a3, Slc22a15, Slc22a30, Slc22a7, Mup1, Slc25a33, Slc41a2, Slc43a1, Sorbs2, Sox9, Spata2l, Spon2, Stag2, Steap4, Sult2a8, Sun2, Supt7l, Tank, Tecpr1, Tfdp2, Them4, Ticam2,
Timeless, Tmt1a, Traf5, Tshz2, Ttbk1, Ttc33, Ttc39c, Unc13d, Usp1, Vcl, Vmp1, Wwtr1, Xbp1, Ybey, Ypel2, Zbtb16, Zfp1003, Zfp81, Zfp946, Zfp970, Zfp972, Zkscan3, Zmat1, Zscan29, Zyg11a

Gene set: Cgh Liver Rrna-Depleted G137 G138 GSE98585 1
Study: GSE98585
